CRCGN012_HEPG2_24H:C11
Homo sapiens, Harmonizome dataset Carcinogenome Chemical Perturbation Carcinogenicity Signatures

pentachlorophenol 2.46 um perturbation at 24 h in HEPG2 (Carcinogenome)

Set type: small molecule perturbation
Association: gene-small molecule perturbation associations by differential expression of gene following small molecule perturbation
Measurement: gene expression by L1000 assay

Increased expression (21):
PPARG CSK HERC6 CYCS PRR15L IKZF1 RPP38 MCOLN1 INPP4B BACE2 UBQLN2 GPER1 MAMLD1 ABCC5 TEX10 STIMATE SLC75A1 GATA3 ABHD6 EZH2 VAT1

Decreased expression (18):
- NGRN (neugrin, neurite outgrowth associated)
- HERPUD1 (homocysteine inducible ER protein with ubiquitin like domain 1)
- TARBP1 (tRNA guanosine 2 -O-methyltransferase TARBP1)
- LDHD (lactate dehydrogenase D)
- PCNA (proliferating cell nuclear antigen)
- DHRS7 (dehydrogenase/reductase 7)
- COG7 (component of oligomeric golgi complex 7)
- ARFIP2 (ARF interacting protein 2)
- GDPD5 (glycerophosphodiester phosphodiesterase domain containing 5)
- ST6GALNAC2 (ST6 N-acetylgalactosaminide alpha-2,6-sialyltransferase 2)
- ARID5B (AT-rich interaction domain 5B)
- TM9SF3 (transmembrane 9 superfamily member 3)
- CASP7 (caspase 7)
- CRELD2 (CRELD disulfide isomerase 2)
- RGS2 (regulator of G protein signaling 2)
- ALDH7A1 (aldehyde dehydrogenase 7 family member A1)
- TLCD3A (TLC domain containing 3A)
- LCN1 (lipocalin 1)
